# KBTBD4

Organism: Homo sapiens
Source: CM4AI KOLF21J CRISPRi Gene Perturbation Atlas, Harmonizome

Up-regulated genes (232):
ABCA4 ABCG5 ABHD15 ABHD17B ACKR2 ACTL10 ADGB ADRB2 AGBL1 AKAIN1 AKR1C2 AMTN APOBEC4 ARGFX ARHGAP20 ATOH1 ATP8B4 BBS5 BCAS1 BEST3 BHLHA9 BIK BTK C10orf90 C1orf105
C2CD4B C4orf50 C5AR2 C8orf76 CA13 CACNA2D4 CAPN7 CBY2 CCDC13 CCDC152 CCDC158 CCDC166 CCDC177 CCNI2 CD14 CDHR4 CDHR5 CDON CHAT CHRDL1 CHRM1 CIITA CIMAP1D CIRBP CLCNKB
CLEC7A CNOT1 CNTFR COA8 COMMD7 CPLANE2 CTAGE9 CTF1 CTRL CXCL14 CXCR2 CYP20A1 CYP27B1 DBH DDIAS DDX31 DDX53 DLL3 DNTT DPF3 DPPA3 EFCAB13 ENO1 EREG ERVFRD-1
ETV3L FAM163A FAM186A FANCI FCRL5 FJX1 FKBP6 FNDC11 FOXE3 GCM1 GDF3 GJA9 GOLGA8M GOLGA8T GPAT2 GPCPD1 GPR12 H3C13 HES2 HSD3B7 IL18RAP IL19 IMPG1 INHA IRAG2
ISL2 ITGAM IZUMO3 KCNN4 KIF13A KIF19 KLHDC1 KLHL33 KLHL6 LCNL1 LDHAL6A LGALS14 LHX2 LIF LIPE LOC107986837 LOC124903233 LRRC23 LTN1 LY6H MANSC4 MAP1A MARVELD1 MBLAC1 MMRN1
MORN5 MPP4 MROH6 NAA25 NACA NCKAP1L NDRG1 NEUROD1 NHLRC4 NOX1 OIT3 OR4E2 OR52N4 OR7C1 ORAI3 OXT PCDHB14 PCDHGA2 PCDHGB1 PDAP1 PDE7B PDIA2 PEAK3 PGAM4 PGM5
PITX3 PNLDC1 PNLIPRP1 POM121L2 PON1 POPDC3 PRRT1B RBM22 REM2 RGPD1 RHCE RHCG RNF222 RNF227 RPL22L1 RPL41 RPS5 RSAD2 RSPH1 RSPH10B RXFP1 SEZ6L SFTPB SH2D6 SH2D7
SHE SHISA7 SHISAL2A SHMT2 SIDT1 SKA3 SKOR2 SLC23A3 SLC2A5 SLC5A7 SLC7A14 SLITRK1 SMIM43 SOST SPAM1 SPATA25 SPINK5 SRPX2 STARD6 SWI5 SYNE3 SYNGR4 SYT12 TAAR6 TBC1D24
TCEA1 TCEAL1 TENT5D TEX12 TLCD3B TMEM100 TMEM212 TMEM45B TMIGD3 TMPRSS12 TNFRSF13B TNNI3K TPBGL TPSD1 TPTE TROAP TUBA3D ULBP1 UMODL1 VCX VCX3B WDR74 WFDC13 WNT3A WNT7B
ZFP92 ZNF274 ZNF296 ZNF583 ZNF592 ZNF717 ZNF804B
